Organism: Homo sapiens
Source: Harmonizome dataset LINCS L1000 CMAP Signatures of Differentially Expressed Genes for Small Molecules
Set type: small molecule perturbation
Association: gene-small molecule associations by differential expression of gene following small molecule perturbation
Measurement: gene expression by L1000 assay

Increased expression (36):
1060P11.3, AHSG, BCL2A1, CCN3, CD52, CDC25A, CKB, COCH, CSTA, CTTN, CXADR, CYP4B1, DHCR24, FASTKD5, GRB14, HP, IGFBP2, LY96, MAOB, NDRG1, PIR, PON3, PTN, QPCT, SCD,
SDC2, SELENBP1, SERPINA1, SPINK1, SQLE, TACSTD2, TFPI2, TIPARP, TREM1, TUBA1A, WFDC2

Decreased expression (17):
CCL18 CD55 COL1A1 CREB1 DUSP4 EFS GAS1 JADE2 KLK6 OPN3 PDZD2 PEX11A PTP4A1 SIK1 TFAP2A TNFSF10 UTP14A

Gene set: BRD-K13566078_BMS-345541_BT20_3_h_3.33_um
